RFX5 (DataSet_02_61)
Homo sapiens, KnockTF

Method: differential expression after knockdown or knockout of a transcription factor or cofactor; direction is not given

Most changed genes, in the source's order (500):
SIDT1, MUC6, SAG, NRXN3, MFAP3L, PRTG, GPHA2, MRO, FSTL4, STOX2, ADAM32, PRDM5, ADAMTS18, EFNA5, DPYSL5, ATP2C2, PLD5, MUC17, PRKCH, ZNF462, LAMA2, TFEC, CADPS, TMEM132B, ATP6V1G2,
LHX1, RAX, HAVCR2, CTTNBP2, SLC5A9, PTPN3, PAX5, TSSK2, ESR1, HAL, CACNA1D, MX1, ALDH3A2, LRGUK, SPON1, INMT, IL1B, GRAMD1B, IGSF22, ENOX1, AMOTL2, LPAR6, FHL1, KIAA1671, DNAJB13,
SFTPB, EDN2, CYP4F2, WWTR1, SH3D19, DPP6, C10orf105, SLC16A11, SACK1E, MASP1, SGCE, RNF112, PARVG, FCGR3B, WBP2NL, KIRREL1, PCDHGC3, KMO, BMP7, ZFP57, DLX6, CAMK2B, B4GALT6, B3GALT2, CHRFAM7A,
RBM44, GRM7, MEGF11, EPHA1, RSPH10B, DNAH12, ZFP28, ZNF382, B3GAT1, NUP210L, HSPA12A, PCDH7, SRL, PACRG, SPMIP6, ARPP21, GCNT1, EYS, DPEP3, MIR17HG, LY6G6C, CREB3L3, NRP1, STEAP4, PLPPR1,
COL25A1, CCT8L2, RAET1K, VSIG8, VASH2, ITGA11, CTRC, OAS1, SNRPN, CCDC68, TNS4, SCUBE2, NAALADL2, LENEP, VSTM2L, ITIH4, ADAMTS2, CATSPERB, RGS8, OTOA, CNTN2, MYT1L, ELAVL3, EBF2, DBIL5P2,
PRODH2, SHD, CYP17A1, PLA2G2A, CCDC110, INSYN2B, PGBD3, RFPL3S, ADRB1, EPN3, SYCP3, NSG2, ARSI, LOC388942, ZNF827, BMP6, OR2A4, KCNN2, SIRPB1, TSPAN11, PRPH2, SMYD1, ENPP2, ASXL3, GRIP2,
PRSS23, ADAMTS1, CHRNB2, SLC1A7, ALDH7A1, GRAMD2A, HSF5, PCLO, SIRPB2, CTAGE4, LOC100130950, SPOCK1, FBN3, LPP, CADM1, RPL31P11, FGF8, SPAG17, PLXDC1, SOX7, SGMS2, DPEP1, PERP, CDH16, GSDMA,
COL3A1, MIA, RAPH1, GNAT2, SLC36A2, RPLP0P2, PSG3, MEP1B, MED12L, SH2D1A, SYNGR4, CSF1R, TYROBP, SULT1A4, GPR20, EPB41L4A, NR1I2, CABP1, FRZB, KCNH6, OR1D2, SLC35F1, TRIM31, TRIM9, CD274,
PHEX, SPATA31J1, RNF113B, RASD2, PLAAT5, FAM43B, H1-6, ATP4A, CMTM7, S100A14, TFCP2L1, ISM2, UACA, ABCG5, TTBK1, HTR2C, SVOPL, GLOD5, NEUROG2, KRT73, SEMA3G, GEM, CCN6, DNAI7, GALR2,
C4BPB, TREM1, PSG4, TTC22, RBP1, LRRTM1, RAPGEF4, INPP4B, CDS1, LOC541473, IGFBP3, CDH5, IFITM5, RPPH1, PAK3, LILRB5, DNAH6, MAGEA10, KLHL31, OPN1SW, CCDC40, SYTL5, SLC26A7, CNDP1, CACNA2D1,
ELAVL4, NPAS2, PRSS45P, VGLL3, HLA-L, PCDHGA11, CSH2, SPAG8, FUT5, PSTPIP1, NR5A1, ABCA10, CYP2A6, CHRNE, LOC100422737, TRPM3, NR5A2, SYT6, GPR156, KRT222, CHN2, EIF4EBP3, GPR174, ABHD1, RASGRF1,
CARMIL1, SERPINC1, CRYGN, SLC24A4, CDH13, ADAMTS12, ZNF385D, A2ML1, SLCO4C1, NR2F1, TNFSF15, ARMH3, DOK7, LRRK2, BEX3, ATXN1, LRP2, MFNG, CAPN11, KLHDC7A, NPR3, IL6, FGFR2, RARRES1, TDO2,
BOLA1, SMCR5, HLA-DOA, ABCC3, CHI3L2, ETS1, NID1, SCN7A, SLCO5A1, DNAI2, ZNF829, XAF1, SLC4A8, SMO, LOC153910, H2AC21, CEACAM21, RUNX3, HMOX1, VSX1, CPA5, NACA4P, PDIA2, LMCD1, SAMD13,
ARSD, KLK10, CHST5, EBI3, LOC344967, RNASE4, SLC23A3, EVC, LMO3, ST3GAL6, CDH7, EPHX3, CSMD2, HOXC11, LGR6, PAQR5, NKD1, SLC47A1, LRRTM2, PLA2R1, CXCR1, PKHD1, GPR152, GPX2, FOXL1,
C9orf50, MIXL1, PRKG1, CYP26C1, MAFB, ZNF469, LOC641367, SELPLG, H3-5, CLDN14, SLCO3A1, DPEP2, FMO3, GZMB, CD300C, PLXNA4, MAP1S, HPCA, TEDDM1, SPATA6, CCND1, CYP8B1, GPR19, TNFRSF14, RELB,
SH2D3C, KLRK1, MORN3, TLE2, ASIP, HSD17B2, SHROOM3, ZC3HAV1L, SLC26A9, CD163, BPESC1, AKAP3, SIGLEC6, PROC, CHST15, ARHGAP26, POU5F1P4, PKD2L2, GCNT3, KCNG1, CABP7, TNFRSF11A, SYS1-DBNDD2, LRRC25, LTF,
KLF8, VWF, SEMA5A, SLC4A9, TASL, DPPA4, ZMYND15, GPR17, TUBA3E, SPEF2, SYN2, CD300LG, SLC6A20, LRRN1, ACSM2A, ZNF732, PCDHGA12, RNASE11, SLC15A3, SCARA5, ARNT2, TNNC1, DNAH9, ATP6V1B1, PPP1R1A,
UGT1A6, PSG6, OR52B6, GHRLOS, TGM3, HUS1B, ARHGEF5, HLF, ARHGEF4, PIGR, FPR2, FAM133A, TAFA3, BAIAP2L2, GPR62, PRR5L, IL1RN, PSCA, KATNAL2, GABRG1, PTX4, AK7, HSPB8, PKD1L2, CYP24A1,
VCAN, ARHGEF10L, APP, CNTN5, DACT2, ADCY5, ZDHHC2, RAP1GAP2, LRRC2, MYBPHL, MYO16, ALCAM, SBK2, APCDD1L, KLF4, SMPX, MCF2L, PCOLCE2, TGFBI, CLDN2, SLC35F3, PRKD1, SAMD5, TMEM176A, RGS11,
TRIM10, PLAC8L1, NAALAD2, UPP1, CALR3, KCNJ15, NIPAL4, GADD45B, ARC, TCEAL7, HCST, LPL, CD300A, OCLM, MYADML2, RPL23P8, SLC4A7, CALCRL, TBX5, ABLIM1, TBC1D9, LAMA4, CD86, BCHE, TPO
